Organism: Homo sapiens
Source: Enrichr library LINCS L1000 Chem Pert
Set type: genes differentially expressed after treatment with a drug or compound
Resource: https://clue.io/

Up-regulated or higher (113):
- ABCA4 (ATP binding cassette subfamily A member 4)
- ACTL7A (actin like 7A)
- AKAP9 (A-kinase anchoring protein 9)
- ALDH9A1 (aldehyde dehydrogenase 9 family member A1)
- ALDOA (aldolase, fructose-bisphosphate A)
- ALOX5AP (arachidonate 5-lipoxygenase activating protein)
- ANKRD12 (ankyrin repeat domain 12)
- AOX1 (aldehyde oxidase 1)
- APEH (acylaminoacyl-peptide hydrolase)
- ATF1 (activating transcription factor 1)
- BNIP3 (BCL2 interacting protein 3)
- BTBD8 (BTB domain containing 8)
- BTF3P11 (basic transcription factor 3 pseudogene 11)
- CDC14B (cell division cycle 14B)
- CLEC1B (C-type lectin domain family 1 member B)
- CMAS (cytidine monophosphate N-acetylneuraminic acid synthetase)
- COPS7B (COP9 signalosome subunit 7B)
- COPS8 (COP9 signalosome subunit 8)
- CPD (carboxypeptidase D)
- CTNNAL1 (catenin alpha like 1)
- DNMT1 (DNA methyltransferase 1)
- DRD1 (dopamine receptor D1)
- EDA2R (ectodysplasin A2 receptor)
- ELOVL6 (ELOVL fatty acid elongase 6)
- EP300 (EP300 lysine acetyltransferase)
- EPB41L2 (erythrocyte membrane protein band 4.1 like 2)
- ETF1 (eukaryotic translation termination factor 1)
- GAL (galanin and GMAP prepropeptide)
- GCLC (glutamate-cysteine ligase catalytic subunit)
- HAVCR1 (hepatitis A virus cellular receptor 1)
- HUNK (hormonally up-regulated Neu-associated kinase)
- HUS1 (HUS1 checkpoint clamp component)
- ID3 (inhibitor of DNA binding 3)
- IGFALS (insulin like growth factor binding protein acid labile subunit)
- IGHMBP2 (immunoglobulin mu DNA binding protein 2)
- IL16 (interleukin 16)
- IL22RA1 (interleukin 22 receptor subunit alpha 1)
- INO80B (INO80 complex subunit B)
- INPP5B (inositol polyphosphate-5-phosphatase B)
- ITM2B (integral membrane protein 2B)
- ITSN1 (intersectin 1)
- KAT7 (lysine acetyltransferase 7)
- KAT8 (lysine acetyltransferase 8)
- KATNA1 (katanin catalytic subunit A1)
- KCND3 (potassium voltage-gated channel subfamily D member 3)
- KDM4A (lysine demethylase 4A)
- KHDRBS3 (KH RNA binding domain containing, signal transduction associated 3)
- KHNYN (KH and NYN domain containing)
- KLHL26 (kelch like family member 26)
- KLHL9 (kelch like family member 9)
- KRT4 (keratin 4)
- L1CAM (L1 cell adhesion molecule)
- LDLRAP1 (low density lipoprotein receptor adaptor protein 1)
- LETM1 (leucine zipper and EF-hand containing transmembrane protein 1)
- LIMCH1 (LIM and calponin homology domains 1)
- LRTM1 (leucine rich repeat transmembrane protein 1)
- MAP2K2 (mitogen-activated protein kinase kinase 2)
- MAPK14 (mitogen-activated protein kinase 14)
- MEIS3P1 (Meis homeobox 3 pseudogene 1)
- MOG (myelin oligodendrocyte glycoprotein)
- MT1G (metallothionein 1G)
- MTMR7 (myotubularin related protein 7)
- MYCBP2 (MYC binding protein 2)
- NBR1 (NBR1 autophagy cargo receptor)
- NCR3 (natural cytotoxicity triggering receptor 3)
- NPEPL1 (aminopeptidase like 1)
- NPRL3 (NPR3 like, GATOR1 complex subunit)
- NQO2 (N-ribosyldihydronicotinamide:quinone dehydrogenase 2)
- NR0B1 (nuclear receptor subfamily 0 group B member 1)
- NR3C1 (nuclear receptor subfamily 3 group C member 1)
- NR4A2 (nuclear receptor subfamily 4 group A member 2)
- OR10J1 (olfactory receptor family 10 subfamily J member 1)
- OSBPL7 (oxysterol binding protein like 7)
- P2RY13 (purinergic receptor P2Y13)
- PAH (phenylalanine hydroxylase)
- PATJ (PATJ crumbs cell polarity complex component)
- PDE4DIP (phosphodiesterase 4D interacting protein)
- PDGFRL (platelet derived growth factor receptor like)
- PKLR (pyruvate kinase L/R)
- PLCE1 (phospholipase C epsilon 1)
- PLXNB2 (plexin B2)
- PNP (purine nucleoside phosphorylase)
- PPFIBP2 (PPFIB scaffold protein 2)
- PPIA (peptidylprolyl isomerase A)
- PPP1R14B (protein phosphatase 1 regulatory inhibitor subunit 14B)
- PRPSAP2 (phosphoribosyl pyrophosphate synthetase associated protein 2)
- PRY (PTPN13 like Y-linked)
- PSG3 (pregnancy specific beta-1-glycoprotein 3)
- PSMB5 (proteasome 20S subunit beta 5)
- PTMA (prothymosin alpha)
- RBKS (ribokinase)
- REEP4 (receptor accessory protein 4)
- RPA1 (replication protein A1)
- RPAIN (RPA interacting protein)
- RPAP1 (RNA polymerase II associated protein 1)
- RPL18 (ribosomal protein L18)
- RREB1 (ras responsive element binding protein 1)
- SERPINB13 (serpin family B member 13)
- SFRP1 (secreted frizzled related protein 1)
- SNX11 (sorting nexin 11)
- ST8SIA2 (ST8 alpha-N-acetyl-neuraminide alpha-2,8-sialyltransferase 2)
- SYNRG (synergin gamma)
- TBC1D1 (TBC1 domain family member 1)
- TGFBR2 (transforming growth factor beta receptor 2)
- TJAP1 (tight junction associated protein 1)
- TM9SF1 (transmembrane 9 superfamily member 1)
- TMEM62 (transmembrane protein 62)
- TOMM34 (translocase of outer mitochondrial membrane 34)
- UBR7 (ubiquitin protein ligase E3 component n-recognin 7)
- WASHC3 (WASH complex subunit 3)
- WNT7A (Wnt family member 7A)
- WSB1 (WD repeat and SOCS box containing 1)
- WSB2 (WD repeat and SOCS box containing 2)

Down-regulated or lower (61):
ASS1, CD3G, ZNF821, AP3S2, NMT1, B4GALT7, AOAH, SIRT5, DSCR4, CCDC33, CREBBP, HTRA1, ARFGAP1, ZNF862, GOLPH3, PRB1, BABAM2, PSMC6, DOK4, POLE2, APOC4, UBE3B, SGCB, PUM2, CCDC40,
GNAI2, CDON, HHEX, BRD4, ASGR2, DEPDC5, C6orf62, CEBPE, ADGRB1, CYB5B, WIPI1, FN1, GNL3L, ERG, RETREG2, ALPL, CIB2, CLPP, CDKN2A, ESRRA, ADCK2, BCL7A, ARTN, DPYD, COL8A1,
ADCY3, DHRS2, NTRK2, DEXI, PVRIG, PPP2R3C, ADCY2, GFPT1, HCN2, BAHD1, AGAP2

Gene set: CPC002 HA1E 24H-cp 94253 hydrochloride-10.0
